K562 AG-490 10UM 24H
Homo sapiens, Enrichr library Sciplex Drug Perturbation Signatures 2025

Set type: genes differentially expressed after treatment with a drug or compound
Resource: https://jaspar.elixir.no/

Up-regulated or higher (498):
ABHD17B, ACAP2, ACD, ACER2, ACOX1, ACSM3, ACTG1, ACTN4, ADAMTS14, ADNP, AFDN, AFF4, AFG3L2, AGK, AHCYL1, AHI1, ANK3, ANXA2, AP1S2, ARFGEF1, ARL8B, ARTN, ASCC3, ASPH, ASXL2,
ATE1, ATF5, ATG7, ATP2B4, ATP6V0A1, ATXN2L, B3GALNT2, BACH2, BAZ2A, BCL2L1, BDP1, BICD1, BMPR2, BRD2, BRD4, BRIP1, BSDC1, BTBD7, C5AR1, CALR, CALU, CAMSAP2, CANX, CAPN7, CAPZA2,
CAPZB, CARD11, CASS4, CATSPERG, CAVIN1, CBFB, CBLL1, CCND3, CCT5, CD44, CD82, CDC42BPA, CDH12, CDK19, CEP104, CEP170, CEP95, CFAP70, CIZ1, CLIC1, CLIP2, CLPTM1, CLTCL1, CMIP, CNOT4,
COA1, COG5, COPA, CPEB4, CREB1, CREBBP, CREM, CSNK1A1, CSTF3, CTNNA1, CTSB, CTSD, CTSL, CTTN, CYB561, CYRIB, DCAF6, DDIT3, DDX6, DENND1B, DENND4A, DENR, DIAPH1, DIP2A, DIP2B,
DLG1, DLGAP3, DMXL1, DNAJC1, DNAJC9, DNASE2, DSCAM, DST, DTD1, DYM, EDEM3, EEF2, EGR1, EIF1, ELOF1, ELP4, ENO1, EP400, EPHB6, EPRS1, EPS15, ERCC1, ESCO1, ESRRB, EYA3,
F2RL3, FAM78A, FBXL13, FBXW7, FEZ2, FKBP5, FLNA, FLOT1, FNDC3A, FOXO3, FTH1, FTL, FUS, FXYD5, GAB2, GALNS, GALNT15, GART, GCLM, GFPT1, GLCE, GLG1, GNGT1, GOLGA2, GPR158,
GSR, GTF3C1, HDGF, HDLBP, HECTD1, HERC4, HIP1, HIPK2, HIRA, HLA-E, HM13, HMGA1, HS2ST1, HSP90AB1, HSP90B1, HSPA5, HYOU1, ICAM1, ICE2, IGF2BP3, IL20RB, IL27RA, IL6ST, INTS9, IPO9,
IQGAP1, IRF2BP2, IRF3, ITCH, ITGA5, ITGAV, ITGB1, ITSN2, JARID2, JMJD1C, KANSL3, KATNBL1, KCNK5, KCTD20, KIF13A, KIF13B, KIF1B, KIF21A, KIFC3, KLHL22, KRT18, KTN1, LAMP2, LAPTM4B, LATS1,
LCP2, LHFPL2, LMAN1, LMNA, LNX1, LOC112694756, LONP1, LRCH3, LRP10, LRRC61, LRRFIP1, LUC7L3, MAN1A2, MAN2A1, MAP1B, MAP4, MAP4K3, MAPK6, MAPKAPK2, MAPRE3, MBNL1, MBNL2, MBTD1, MCFD2, MCTP1,
MED15, METTL8, MGA, MGAT5, MICU1, MKLN1, MLXIP, MMAB, MOB3A, MOSMO, MOV10, MRPL47, MRTFB, MTDH, MTF2, MTHFD2L, MTPN, MYADM, MYH9, MYO18A, MYO18B, MYO1D, MYO9B, N4BP2L2, NAMPT,
NBAS, NCOA3, NCOR1, NDUFB2, NEDD4, NFAT5, NFATC3, NFKB1, NIPBL, NLK, NLRP1, NPC1, NR2F2, NR3C1, NSD3, NUCB2, NUCKS1, NUDCD3, NUMB, NUMBL, NUP62, OGDH, ORAI2, OS9, OXSR1,
P2RX1, P4HB, PCDHB16, PDPR, PEAK1, PHACTR2, PHACTR4, PHC3, PHF12, PHGDH, PIKFYVE, PIM2, PKM, PLCL1, PLD3, PLEC, PLEKHA2, PLIN3, PMEPA1, PNKD, POTEF, PPARD, PPIB, PPM1G, PPP1R16B,
PRAME, PRKCA, PRKCB, PRPSAP1, PSMB7, PSMD1, PSMD14, PSMD2, PTPN11, PTPN7, PTPRC, PTTG1IP, PUM2, PURB, PXDN, QPRT, QTMAN, RAB10, RAB3GAP1, RAPGEF1, RAPGEF2, RB1, RBM15, RESF1, REST,
RIOK3, RNF121, RNF144A, RNF145, RNF213, RNF24, RNGTT, RO60, RPL12, RPL13A, RPL15, RPL31, RPL34, RPL37A, RPL5, RPLP1, RPS18, RPS6KA3, RPS8, RSBN1L, RSF1, RTN4, RUFY2, SAE1, SAMSN1,
SATB2, SBNO1, SCAF11, SCD, SCN9A, SDCCAG8, SEC24A, SEC24D, SEL1L3, SELENOI, SERINC1, SERPINE1, SESN2, SFTPA2, SFXN5, SH2B3, SH3D19, SH3GLB1, SLC1A5, SLC20A1, SLC25A25, SLC27A2, SLC2A3, SLC31A1, SLC38A1,
SLC38A2, SLC39A9, SLC40A1, SLC44A5, SLC66A1, SLC7A11, SLC7A5, SLCO2B1, SMAP2, SMURF2, SND1, SNTB2, SNX29, SOD2, SORT1, SPATS2, SPG7, SPIRE1, SPTBN1, SQLE, SQSTM1, SREBF2, SRGN, SRSF11, SSR1,
SSR2, STK40, STX6, STXBP5, SUSD1, TAB2, TACC1, TAOK1, TAPBP, TASOR, TAX1BP1, THRAP3, THRB, TIMP1, TMBIM6, TMEM156, TMEM164, TMEM165, TMEM263, TMEM44, TMEM87B, TMSB10, TNFRSF10B, TNIK, TNPO3,
TOP2B, TOR1AIP2, TOX4, TP63, TPM4, TPP2, TPT1, TRA2A, TRAM1, TRAPPC10, TRIB3, TRIM33, TRIM38, TRIM44, TRIM56, TRIR, TRIT1, TRPS1, TTC3, TTLL7, TUBA1B, TUBB6, TUSC3, TXK, TXNDC11,
TXNRD1, UBAP1, UBE2B, UBE2D3, UBE2H, UBE2J2, UBE2L3, UBR4, UIMC1, UNC13D, USP14, USP34, USP54, USP9X, UVRAG, VAPA, VCL, VEZT, VIM, VIRMA, VPS13C, WARS1, WDFY3, WDHD1, WDR26,
WDR33, WWP1, XIAP, XPO5, XRN1, XRRA1, YAF2, YES1, YIF1A, YIF1B, YIPF5, YTHDC1, YTHDF3, YWHAG, ZFR, ZFYVE16, ZMYM4, ZNF106, ZNF326, ZNF644, ZNF791, ZNF804B, ZNF83

Down-regulated or lower (499):
FLVCR1 MAP3K5 PUS7 UBE2D2 EIF4G1 TFDP2 INO80 NGLY1 ST8SIA6 TTC27 SRBD1 KIDINS220 ITFG1 ZNF318 ZZZ3 R3HDM2 ZEB2 EPB41 GSE1 POLE2 AK1 CCDC12 MCCC1 OCIAD1 ANAPC16
SMC1A SOS1 H4C8 GMPR FAM222B MEIS2 ABCA7 SFSWAP GPC5 TUFM KIF2A GALNT2 ZDHHC14 RPS4X TPD52L1 ARL15 ARF1 GAPDH STAG2 MEIOB GLYAT VPS13D MAP3K14 FAF2 ELOVL5
CCNY FBXL20 PPP1R2 SMARCC2 POLR2L PDE4A FARSA PSME4 UHRF2 RELN SLTM SLC25A37 FAM13A ADGRB3 BRAF YWHAE ORC3 PALB2 FRYL RACK1 CHD7 MARK4 TPR ARHGAP11B SOX6
BAZ1A STAT5A FAF1 KDM2B EVL ZNF292 INSIG1 GRAP2 CSNK2A2 CEP85 PRKDC DNAJC11 MLLT10 HECTD4 EML4 ANO10 TOMM20 SETD5 RANBP10 KNOP1 PCSK6 RBM6 TRMU TAF2 SMCHD1
PPP2R5A SNX6 AMBRA1 SRPK1 NUP205 SGMS1 THOC1 NUP160 FOXN2 LDAH SLC25A2 TASOR2 PTPRB B4GALT5 TRIM27 TBK1 RREB1 UBR5 GNAS SRPK2 KIF11 MUSK ACBD6 POU2F1 PARD3B
SCFD2 ARHGAP24 EPC2 HNRNPK FBXL5 CD46 SACK1D LYRM7 LIMD1 YTHDC2 KNTC1 SNX8 TSEN2 MEF2C PARN CFAP161 WAC RCC2 RHOA PDSS2 RAB27A FBXO28 PACSIN2 UBR3 ZFPM2
CAMTA1 CPSF6 CNTN5 PABPC4 BPTF PFDN1 ITFG2 TTLL10 INTS1 ACACA BLZF1 TAOK3 UPF3B USP6NL MPHOSPH9 ARID2 NUP210 LRP12 HERC2 CCDC66 TBL1X PPM1E ANAPC5 TJP1 SNTA1
MTCH2 ENKUR ST3GAL3 URB2 CHCHD3 LRBA SLC29A2 PPA1 LARS2 PHF3 PITRM1 PDPK1 IMMP2L OSBP CUX1 MZT2B TFG NDRG3 UCHL5 SAFB2 NCOA1 DGCR8 KANSL1 CLSPN ECD
FHIT KCNK1 PSMD5 YY1AP1 ZBTB7A COASY HSP90AA1 TCERG1 SMYD3 FXR1 ZBTB35 SPC25 TAC4 ZRANB2 CNKSR3 ZNF609 OSBPL3 PCDH9 TTC28 LIN9 RTN4IP1 PGK1 VWDE DNMT3B RAB7A
FASTKD1 UBR2 AOPEP TUBB DNAJC6 SERGEF SLC19A1 MCU ZFAND6 EIF2B3 SSRP1 PSMA1 CAMKMT ABL1 KNL1 CENPF RCOR1 COPS3 SUCLG2 IGF2R KIF4A CSE1L SLC20A2 CLASP2 DNAH14
ABCC4 FAM178B WWC2 DCAF7 EGLN1 GPHN KLHL18 STAT5B ZNF451 RAD18 RDX TAF15 ADD3 ADGRV1 PRKRIP1 ZNF124 TIMELESS DDX46 PDE8A SET NCOA6 CEBPZ LRRC41 KMT2C TFR2
DNM2 SBF2 STMN1 ZYG11A DEAF1 ZMYND8 HERC1 ZRANB3 ANK1 MACF1 ANKRD27 PTBP2 MRPS31 SSR3 CCM2 IPO8 ARHGEF3 MECP2 GSPT1 PLCD1 RAB11FIP1 CCDC138 FRRS1 SMARCC1 PDLIM1
UBC TOMM70 EIF3B SEC13 SEMA3A LYN ASAP1 TBC1D8 PHKB BRCA1 SPG11 KHDRBS1 MVD ARB2A RPS23 DDB2 DHX15 FAM168A SRSF4 TFCP2 SKI RNASE12 ANP32A CR1L PHLPP1
COMMD10 COTL1 RPS16 GNB1 CPED1 NT5DC1 NR6A1 H2AC6 URB1 PPIG SEH1L ARMC8 KIF14 CLIC4 CHD9 SLC25A33 AKAP8 BLTP2 USP15 ENPP3 AIG1 RBBP4 FBXO17 PDSS1 RAD51B
CENPE PREPL RERE TMEM116 SIK3 CLCN3 LONP2 TBCE GDA NSUN2 ATXN2 CCT3 PPM1H USP45 PARD3 RANBP9 HSPD1 DENND1A RPRD2 PRELID2 FDFT1 NFIA CHEK2 MBOAT2 MIB1
MYO16 EIF4B MDN1 CDC73 PFKFB3 MKI67 PHF20 TCF12 NDUFV1 CUL2 R3HDM1 HBA1 KDM5A HBZ TOP6BL YEATS2 L2HGDH RINT1 GTF3C2 TNPO2 MACC1 RABGAP1L EHMT1 MAPKAP1 ASPM
RAD54L2 RALGAPA1 TMEM108 TTF2 FOXRED1 PLIN4 CHD4 PRR11 SMARCA4 NAP1L4 GABRG3 SLC25A17 TOP2A EGLN3 KDM2A PPP2R5C CALN1 H2BC11 SCARB1 LMNB1 ANKRD17 ATF7IP2 NSMCE2 TMEM245 RPL22
OGA PTH2R CDK6 TBC1D14 CMTM4 RNPS1 CTBP2 ABHD5 RBM26 ATAD2B PPARGC1B MAP7 HBE1 STX7 NME7 XPO1 TRAP1 UBA3 ACSS2 NAV1 PAICS TAF4B FGF13 BIRC6 CDC14A
METTL14 PRKAR2B MYO3B YARS1 VPS72 GNAQ AGAP1 NSRP1 LRIF1 TSPAN14 ZKSCAN1 SEPTIN6 HMGCS1 RIPOR3 FDPS CRADD RNF138 IMMP1L PRKAR1B NPEPPS HMMR SEPTIN9 PSPH TRIM37 NSD1
SNX14 PLEKHM2 METTL16 WDR44 CELF1 PRKAR2A TIAM2 RPL3 PTPRR MRRF RORA NMU ZFAND3 MAPK8 GAN KMT2E SF3B3 BCR HOOK3 TFRC PDCD11 CCDC57 ZFYVE28 ARID4B
